Benztropine (mesylate)_AsPC-1
Homo sapiens, Harmonizome dataset Tahoe Therapeutics Tahoe 100M Perturbation Atlas

Benztropine (mesylate) perturbation in AsPC-1 cell line (Tahoe Therapeutics)

Set type: drug perturbation
Association: gene-drug perturbation associations by differential expression of gene following drug perturbation
Measurement: gene expression by RNA-seq

Increased expression (100):
- FTH1 (ferritin heavy chain 1)
- AKAP12 (A-kinase anchoring protein 12)
- ARPC1B (actin related protein 2/3 complex subunit 1B)
- BAIAP2L1 (BAR/IMD domain containing adaptor protein 2 like 1)
- PABPC1 (poly(A) binding protein cytoplasmic 1)
- IGFBP3 (insulin like growth factor binding protein 3)
- POTEF (POTE ankyrin domain family member F)
- LMTK2 (lemur tail kinase 2)
- FLNB (filamin B)
- EPS8 (EGFR pathway substrate 8, signaling adaptor)
- PTMA (prothymosin alpha)
- MBOAT2 (membrane bound glycerophospholipid O-acyltransferase 2)
- ACTG1 (actin gamma 1)
- SMURF1 (SMAD specific E3 ubiquitin protein ligase 1)
- SPTBN1 (spectrin beta, non-erythrocytic 1)
- S100A6 (S100 calcium binding protein A6)
- ITGB1 (integrin subunit beta 1)
- RICTOR (RPTOR independent companion of MTOR complex 2)
- MUC17 (mucin 17, cell surface associated)
- ERO1A (endoplasmic reticulum oxidoreductase 1 alpha)
- TSC22D2 (TSC22 domain family member 2)
- GPRC5A (G protein-coupled receptor class C group 5 member A)
- ADAM9 (ADAM metallopeptidase domain 9)
- DSG2 (desmoglein 2)
- SLMAP (sarcolemma associated protein)
- RNASE1 (ribonuclease A family member 1, pancreatic)
- RTN4 (reticulon 4)
- CDH17 (cadherin 17)
- RPS8 (ribosomal protein S8)
- B2M (beta-2-microglobulin)
- UBA6 (ubiquitin like modifier activating enzyme 6)
- VEZT (vezatin, adherens junctions transmembrane protein)
- FOSL1 (FOS like 1, AP-1 transcription factor subunit)
- FAM107B (family with sequence similarity 107 member B)
- UBC (ubiquitin C)
- HMGA1 (high mobility group AT-hook 1)
- TAX1BP1 (Tax1 binding protein 1)
- KCMF1 (potassium channel modulatory factor 1)
- B4GALT5 (beta-1,4-galactosyltransferase 5)
- ITGA6 (integrin subunit alpha 6)
- ITPRID2 (ITPR interacting domain containing 2)
- ARL6IP1 (ARL6 interacting reticulophagy regulator 1)
- KCNK1 (potassium two pore domain channel subfamily K member 1)
- VIM (vimentin)
- NCOA3 (nuclear receptor coactivator 3)
- NEK7 (NIMA related kinase 7)
- EMP1 (epithelial membrane protein 1)
- FNDC3B (fibronectin type III domain containing 3B)
- GLS2 (glutaminase 2)
- KRT8 (keratin 8)
- ZNF292 (zinc finger protein 292)
- SLC2A1 (solute carrier family 2 member 1)
- SQSTM1 (sequestosome 1)
- KRT18 (keratin 18)
- ANXA2 (annexin A2)
- ARHGAP29 (Rho GTPase activating protein 29)
- RIOK3 (RIO kinase 3)
- LOC112694756 (uncharaterized LOC112694756)
- RAB1A (RAB1A, member RAS oncogene family)
- PTPRR (protein tyrosine phosphatase receptor type R)
- GAPDH (glyceraldehyde-3-phosphate dehydrogenase)
- PPDPF (pancreatic progenitor cell differentiation and proliferation factor)
- PSD3 (pleckstrin and Sec7 domain containing 3)
- LPGAT1 (lysophosphatidylglycerol acyltransferase 1)
- BHLHE40 (basic helix-loop-helix family member e40)
- TBC1D8 (TBC1 domain family member 8)
- EEF1A1 (eukaryotic translation elongation factor 1 alpha 1)
- ESYT2 (extended synaptotagmin 2)
- JMJD1C (jumonji domain containing 1C)
- FGD4 (FYVE, RhoGEF and PH domain containing 4)
- ARHGAP42 (Rho GTPase activating protein 42)
- PPARG (peroxisome proliferator activated receptor gamma)
- PRSS3 (serine protease 3)
- TPM3 (tropomyosin 3)
- TPT1 (tumor protein, translationally-controlled 1)
- AHNAK (AHNAK nucleoprotein)
- TOP1 (DNA topoisomerase I)
- RPL12 (ribosomal protein L12)
- P4HA1 (prolyl 4-hydroxylase subunit alpha 1)
- LMO7 (LIM domain 7)
- SPATS2L (spermatogenesis associated serine rich 2 like)
- RBPJ (recombination signal binding protein for immunoglobulin kappa J region)
- ARRDC3 (arrestin domain containing 3)
- TMEM41B (transmembrane protein 41B)
- MYOF (myoferlin)
- QKI (QKI, KH domain containing RNA binding)
- EIF1 (eukaryotic translation initiation factor 1)
- SBF2 (SET binding factor 2)
- ATP2B4 (ATPase plasma membrane Ca2+ transporting 4)
- FOXO3 (forkhead box O3)
- SMAD3 (SMAD family member 3)
- RPL37A (ribosomal protein L37a)
- ADAM17 (ADAM metallopeptidase domain 17)
- SLC20A1 (solute carrier family 20 member 1)
- SERTAD2 (SERTA domain containing 2)
- EEF2 (eukaryotic translation elongation factor 2)
- ELF3 (E74 like ETS transcription factor 3)
- TRA2A (transformer 2 alpha homolog)
- GOLGA4 (golgin A4)
- RPS12 (ribosomal protein S12)

Decreased expression (100):
DHRS9, F3, ITGA2, EXT1, TMSB10, ZSWIM6, CALM2, SACK1A, PMM2, GBE1, IMMP2L, ABTB3, THSD4, INTS6, HDAC9, HMGA2, SP100, SLC35F3, HIVEP2, DDX60L, PDE4D, MAP4K4, PPARD, CLMP, LAMC2,
ZHX2, TXNRD1, TGFA, BMP6, PARP14, MCL1, GOLGB1, ABL2, EGR1, RRBP1, ARFGEF2, SAMD9, HSP90AA1, FUT8, HDLBP, HSPA5, HOMER1, EFNA5, SIPA1L1, AK1, TXNIP, MAML2, ETS1, BMAL2, AGPAT4,
EFNB2, TM4SF1, GOLGA3, ZBTB20, LAMA4, IFI16, SKAP2, FUS, ANTXR2, LPP, NABP1, OSMR, BLZF1, VTI1A, PITPNC1, FER, CCDC91, ASAP2, BABAM2, NFE2L2, FOXN2, SLC25A37, AHRR, ATP2A2, HNRNPH1,
NUP98, RABGEF1, SETX, RAD51B, ALCAM, UBAP2, INPP4B, ACTN4, ZMYND8, BRIP1, OGDH, CEACAM6, TLN1, SEPTIN10, EXOC4, CEACAM1, VCP, PPP1R1C, KPNA7, MORF4L2, AADAC, SUPT3H, ZNF800, ERI2, CPNE1
